GSE140678 NPRA- - Mm Myocardium
Homo sapiens, Enrichr library Diabetes Perturbations GEO 2022

Study: GSE140678
Set type: genes differentially expressed in disease samples or models against controls
Resource: https://appyters.maayanlab.cloud/#/Gene_Expression_T2D_Signatures

Up-regulated or higher (187):
ABHD12B, ADAM28, ANLN, ANO5, AQP8, ASPM, AURKB, BCO2, BIRC5, BRCA1, BUB1B, C1QL3, CABP4, CALCA, CAMK1G, CAPN12, CARD14, CBLC, CCDC160, CCNA2, CCNB1, CCNB2, CCSAP, CD27, CD40LG,
CDC20, CDC25C, CDCA3, CDKN3, CDSN, CEACAM19, CENPE, CENPK, CENPU, CEP55, CER1, CFAP69, CGN, CHAC1, CIB3, CKAP2, CKAP2L, CLSPN, CRYBB1, CSN2, CTXN3, CXCL2, CYP7B1, DLGAP3, DLGAP5,
DLK2, DMRTA1, DPPA3, DRAXIN, E2F1, ECT2, EFCAB7, EFNA3, EID3, EME1, ESRP2, FCGBP, FJX1, FNDC7, FOXM1, FOXQ1, GALNT13, GALNT5, GDAP1, GGN, GJD4, GLDN, GLP2R, GRID1, GTSE1,
GYPA, GZMB, HHIPL1, HMMR, HTR3B, IFI27, IGSF23, IL1B, IL20RB, IQCH, IQGAP3, ISG15, ITK, KIF11, KIF18B, KIF22, KIF23, KIF24, KIF2C, KNSTRN, LRFN3, LRRC18, LRRC19, LRRN1, LTF,
MAPK13, MAPK8IP2, MARVELD2, MASTL, MATN4, METTL21C, MGAT5B, MKI67, MOK, MYBL2, MYBPC1, MYH2, MYH4, NANOS1, NCAPG, NEK2, NFKBID, NIPAL1, NOG, NPY4R, NRG1, NUF2, OTOG, PARPBP, PAX5,
PBK, PCDH11X, PCDHAC2, PCP4, PDE11A, PHLDA1, PIF1, PLAC8, PLCH1, PLEKHS1, PNLDC1, POU3F4, POU6F2, PPFIA3, PRC1, PROM2, PRR11, PRR5L, RASSF10, RFX8, RHBDL2, RNF212, ROPN1L, RRH, SAMSN1,
SAXO4, SEC14L2, SEL1L3, SEZ6L2, SH2D1A, SKA1, SLC1A2, SLC26A9, SLC4A1, SLC7A10, SLC9A5, SMOC1, SOAT2, SOST, SPAG6, STIL, STMN4, SYNGR4, TARM1, TMEM132B, TMEM221, TMEM255A, TMEM265, TNFRSF17, TNFSF18,
TREML4, TRIM10, TROAP, TSGA13, TTK, ULBP1, UNC93A, VSX2, WDR17, XKR5, XYLB, ZBP1

Down-regulated or lower (190):
KCNC2, TAGLN3, SAPCD1, ITGB8, NEFM, ACTA2, SLC6A7, KLRD1, PLCXD1, TOMT, SCN8A, PCDHB15, MLANA, B3GNT7, CCDC190, TCEAL3, CFAP77, PCDHB7, KNDC1, STAC2, DRP2, MAGEE2, GABRR1, TNMD, SH3GL3,
TMEM45B, EPHA3, SFRP5, SLC6A18, CACNA1E, SPP1, CASS4, SLN, PTPRT, BARD1, GHRL, ARHGAP8, HYDIN, TRIM50, CCDC138, SPATA45, BATF3, EPYC, SLCO1C1, LRRC4B, CD226, EPGN, KCTD19, GAP43, COMP,
WNT10B, CPN2, MDK, CACNA2D2, ATP6V0A4, FAM217A, PPP1R1B, SCN1A, STMND1, FMOD, LIPG, SLC26A1, NDST4, GATA5, HOXA5, LIPC, SPON2, LMNTD1, AOAH, CILP2, LUZP2, DKK3, PCDHB8, SLC12A3, MYBPHL,
CLIC3, SH2D2A, GDF1, SPAG4, NIPAL2, RXFP1, PRPH, UPK3B, PNPLA3, CHSY3, SYTL3, NRN1L, FAT2, SLC7A14, PAPPA2, NOXRED1, BBOX1, CLEC3A, GPR174, UNC79, LAT2, PRSS53, SHCBP1L, DACH2, COL2A1,
RBM11, KCNK4, MYL7, GCOM1, HMGCS2, GAL3ST2, PAH, RBM46, WNK3, HAMP, IL17RE, PPP1R27, VDR, FCER1A, ATP2B2, STRA6, SPOCK3, PLCXD2, FBXO16, SFRP4, CLVS2, TAGAP, AK7, PCDHA5, CADM2,
TMEM132D, FFAR2, EPB42, GCGR, NEUROD2, VSNL1, MSANTD1, LPAR3, ADCY10, ANKRD34C, LRRC74B, FOXD2, MYL4, CHAD, GRID2, SCG3, CRB1, ENKUR, ANKRD42, SYNE4, NPY, FAM180A, MISP, GDF2, SEMA5B,
COCH, GFRA3, DPYSL5, GRIN1, MGAM, SOSTDC1, ST6GAL2, CHRDL1, SBSPON, CCDC148, TFEC, RAB33A, SLC30A8, TTC21A, CACNA1F, SERPINC1, GDF3, EYA4, GNA14, SVOPL, UCMA, SLC23A1, TNFRSF4, UNC80, TMEM191C,
HYAL3, SRRM3, MATK, TIGIT, ACSBG1, ADGRF3, ACKR1, HECW1, IGFBPL1, FGF12, CCL19, RAB3B, PLEKHD1, TSPAN8, MAB21L2
